Organism: Homo sapiens
Source: Harmonizome dataset Tahoe Therapeutics Tahoe 100M Perturbation Atlas
Set type: drug perturbation
Association: gene-drug perturbation associations by differential expression of gene following drug perturbation
Measurement: gene expression by RNA-seq

Increased expression (100):
AKAP12, PDE4D, NDRG1, FNDC3B, ACTG1, HSP90AA1, ITGB1, KYNU, ASPH, PRKCA, ELL2, FN1, KTN1, FLNB, HIF1A, MBD5, UBR5, GPC6, LAMB3, GRB10, AOPEP, PLAUR, VMP1, VIM, SPTBN1,
SBF2, NRIP1, ARHGAP21, STC1, RB1CC1, PARD3, OXR1, FAM13A, TPM4, TBL1XR1, MYOF, ANXA2, IRS2, ANXA1, AHNAK, SERPINE1, AGAP1, HMGA2, SETD5, PDE10A, HELZ, RYBP, FAT1, DSPP, PSD3,
LRRFIP1, MCL1, SEPTIN9, NF1, SMAD3, KLF5, OGA, BRIP1, MAML3, LAMC2, PPFIBP1, RICTOR, CD55, NPM1, CTNNB1, MAP4K4, MEF2A, ANKRD12, TPR, FTH1, B2M, PPARD, EFNA5, MACF1, GAPDH,
ASH1L, ESYT2, USP3, ERRFI1, NAV2, RORA, PRRC2C, TRPM7, TAX1BP1, ZBTB20, DNAJC5, PTPN12, NFAT5, WWTR1, CRIM1, CNOT2, TRA2A, SEMA4B, ELF3, MGAT5, ANKRD11, TTC3, SDC4, IGFBP3, ARIH1

Decreased expression (100):
SLTM ROBO2 AGO3 SRPK2 HSP90B1 CXCL8 OSBPL8 PTK2 NAMPT NKD1 RANBP2 SCAF11 HSPA5 EGFR INSIG1 UBE2D3 DPYD SGIP1 ZFAND3 DDIT4 USP33 MCTP1 LMO7 EEF2 AK1
RPS6 RLF RPL8 BRWD1 CYRIB MAP4 SCFD1 MAGI3 STAT3 RPS4X ETS1 PEAK1 CARD16 CD44 RPS12 GPRC5A PTMA PLK2 WAPL TMOD3 SOD2 WSB1 PDPK1 ZNF292 N4BP2L2
PPP6R3 AKAP13 ANKRD17 TAF1D DST MXD1 CEMIP BNIP3L CALR ANKHD1 RPLP1 CTNND1 MBNL1 PITPNC1 RUNX1 RBFOX2 COPB1 OSMR HSPD1 ERO1A CNOT4 DIAPH2 HIVEP3 ZEB1 RND3
LRP12 UACA NCOR1 SRGAP1 GLS2 TMEM165 SCD SEMA3C RNF145 CDK19 MAP3K2 VCL SEPTIN7 KMT2C SAMD4A ADGRB3 MINDY2 TXNRD1 GFPT1 KIF5B CCNL1 NALF1 COL6A3 SMURF1 SPAG9

Gene list: Mifepristone_NCI-H2122
Mifepristone perturbation in NCI-H2122 cell line (Tahoe Therapeutics)
